MGS830 Murine age24wk heart QH2 diet v WT GSE15129
Mus musculus, Enrichr library SysMyo Muscle Gene Sets

Study: GSE15129
Set type: genes differentially expressed in disease samples or models against controls
Resource: http://sys-myo.rhcloud.com/

Down-regulated or lower (6):
- Herpud1 (homocysteine-inducible, endoplasmic reticulum stress-inducible, ubiquitin-like domain member 1)
- Mcf2l (mcf.2 transforming sequence-like)
- Slc43a3 (solute carrier family 43, member 3)
- Xdh (xanthine dehydrogenase)
- Klf15 (Kruppel-like transcription factor 15)
- Zbtb16 (zinc finger and BTB domain containing 16)
